# Thymopentin_NCI-H2347

Organism: Homo sapiens
Source: Harmonizome dataset Tahoe Therapeutics Tahoe 100M Perturbation Atlas
Set type: drug perturbation
Association: gene-drug perturbation associations by differential expression of gene following drug perturbation
Measurement: gene expression by RNA-seq

Thymopentin perturbation in NCI-H2347 cell line (Tahoe Therapeutics)

Increased expression (100):
FNDC3B, MYH9, GRB10, PTK2, GBE1, LPP, ITGA2, NAV2, SAMD4A, MSN, EEF1A1, TRIO, AKAP13, PPARD, EFNA5, KDM6A, PICALM, DTNA, LIMCH1, DSPP, UBA6, MDM2, FHIT, RASA2, TPM3,
MACF1, RCOR1, PDLIM5, AFDN, RAD51B, ELL2, EXT1, HUWE1, USP9X, NRIP1, MAP4K4, NCKAP1, FHIP1A, FAM13A, GPCPD1, ABCA1, VMP1, ACTR3, FNIP1, ZNF148, MBOAT2, HSPA8, LRBA, MYO6, WDFY3,
GSK3B, MYO5B, SLC5A3, MYO1B, PTBP2, YAP1, CORO1C, CPNE8, MGAT5, ERBIN, NR3C2, TBL1XR1, GLS2, FXR1, VPS13B, CCNY, RPL3, OCLN, FUT8, WAC, KMT2C, ARHGEF12, ERRFI1, ATP2A2, DOCK5,
DHX15, PTEN, PAPOLA, SUCO, LNPEP, SBF2, DUSP10, RAI14, MICAL3, MAP4K3, DST, HIVEP2, CLTC, UBE3A, SLMAP, ARHGEF3, RNF145, CDKAL1, IMMP2L, UBE2E1, BLTP1, WNK1, TMF1, PLS3, DYRK1A

Decreased expression (100):
- GAPDH (glyceraldehyde-3-phosphate dehydrogenase)
- FTL (ferritin light chain)
- PTMA (prothymosin alpha)
- HSPA5 (heat shock protein family A (Hsp70) member 5)
- ACTG1 (actin gamma 1)
- TMSB10 (thymosin beta 10)
- S100A6 (S100 calcium binding protein A6)
- POTEF (POTE ankyrin domain family member F)
- TPT1 (tumor protein, translationally-controlled 1)
- HSP90B1 (heat shock protein 90 beta family member 1)
- RPLP1 (ribosomal protein lateral stalk subunit P1)
- RPL35A (ribosomal protein L35a)
- PABPC1 (poly(A) binding protein cytoplasmic 1)
- S100A10 (S100 calcium binding protein A10)
- RPL8 (ribosomal protein L8)
- RPL34 (ribosomal protein L34)
- RPS8 (ribosomal protein S8)
- EIF1 (eukaryotic translation initiation factor 1)
- HSP90AA1 (heat shock protein 90 alpha family class A member 1)
- MT2A (metallothionein 2A)
- FN1 (fibronectin 1)
- RPS19 (ribosomal protein S19)
- HMGA1 (high mobility group AT-hook 1)
- RPL23 (ribosomal protein L23)
- SLC38A1 (solute carrier family 38 member 1)
- RACK1 (receptor for activated C kinase 1)
- RPS6 (ribosomal protein S6)
- LAMB3 (laminin subunit beta 3)
- ANXA2 (annexin A2)
- RPS3 (ribosomal protein S3)
- TMSB4X (thymosin beta 4 X-linked)
- RPLP2 (ribosomal protein lateral stalk subunit P2)
- GNAS (GNAS complex locus)
- TM4SF1 (transmembrane 4 L six family member 1)
- ISG15 (ISG15 ubiquitin like modifier)
- RPLP0 (ribosomal protein lateral stalk subunit P0)
- UBC (ubiquitin C)
- RPS29 (ribosomal protein S29)
- RPL12 (ribosomal protein L12)
- KRT7 (keratin 7)
- IFITM3 (interferon induced transmembrane protein 3)
- NUCKS1 (nuclear casein kinase and cyclin dependent kinase substrate 1)
- RPL32 (ribosomal protein L32)
- RPS23 (ribosomal protein S23)
- BHLHE40 (basic helix-loop-helix family member e40)
- ALCAM (activated leukocyte cell adhesion molecule)
- ERO1A (endoplasmic reticulum oxidoreductase 1 alpha)
- SQSTM1 (sequestosome 1)
- CSTB (cystatin B)
- RPL19 (ribosomal protein L19)
- ATP1B1 (ATPase Na+/K+ transporting subunit beta 1)
- IFI27 (interferon alpha inducible protein 27)
- RPS13 (ribosomal protein S13)
- YWHAZ (tyrosine 3-monooxygenase/tryptophan 5-monooxygenase activation protein zeta)
- LOC112694756 (uncharaterized LOC112694756)
- LMNA (lamin A/C)
- LDHA (lactate dehydrogenase A)
- G0S2 (G0/G1 switch 2)
- IFITM1 (interferon induced transmembrane protein 1)
- RPL30 (ribosomal protein L30)
- NDRG1 (N-myc downstream regulated 1)
- CALM1 (calmodulin 1)
- S100A9 (S100 calcium binding protein A9)
- RPL37 (ribosomal protein L37)
- RPS24 (ribosomal protein S24)
- RPS14 (ribosomal protein S14)
- ENO1 (enolase 1)
- RPL11 (ribosomal protein L11)
- CCND1 (cyclin D1)
- RPL27A (ribosomal protein L27a)
- RPL28 (ribosomal protein L28)
- RPL37A (ribosomal protein L37a)
- RPS27 (ribosomal protein S27)
- TPI1 (triosephosphate isomerase 1)
- RAD21 (RAD21 cohesin complex component)
- VIM (vimentin)
- RPS27A (ribosomal protein S27a)
- HMGB2 (high mobility group box 2)
- DDIT4 (DNA damage inducible transcript 4)
- RPS25 (ribosomal protein S25)
- ZFP36L1 (ZFP36 like 1 zinc finger CCCH-type)
- RPL15 (ribosomal protein L15)
- CALR (calreticulin)
- TPM4 (tropomyosin 4)
- RPL9 (ribosomal protein L9)
- NFKBIA (NFKB inhibitor alpha)
- RPL36 (ribosomal protein L36)
- EPCAM (epithelial cell adhesion molecule)
- CALM2 (calmodulin 2)
- PLAU (plasminogen activator, urokinase)
- HLA-A (major histocompatibility complex, class I, A)
- RPS5 (ribosomal protein S5)
- RPS21 (ribosomal protein S21)
- RPL36A (ribosomal protein L36a)
- RPL31 (ribosomal protein L31)
- CCNI (cyclin I)
- RPS16 (ribosomal protein S16)
- IFI6 (interferon alpha inducible protein 6)
- ARL6IP1 (ARL6 interacting reticulophagy regulator 1)
- ARF1 (ARF GTPase 1)
